Set: HOXB2
Species: Homo sapiens
Database: Harmonizome dataset CM4AI KOLF21J CRISPRi Gene Perturbation Atlas
Description: homeobox B2. This gene is a member of the Antp homeobox family and encodes a nuclear protein with a homeobox DNA-binding domain. It is included in a cluster of homeobox B genes located on chromosome 17. The encoded protein functions as a sequence-specific transcription factor that is involved in development. Increased expression of this gene is associated with pancreatic cancer. [provided by RefSeq, Jul 2008] (NCBI Entrez Gene Database, 3212)
Set type: gene perturbation
Association: gene-gene perturbation associations by differential expression of gene A following perturbation of gene B
Measurement: gene expression by RNA-seq

Increased expression (191):
HLF, NANOS3, PKP1, HES7, PNMA5, RIMBP2, NF2, UCP3, HBA1, FOXR1, PPBP, SLC16A11, LAPTM5, FAM90A26, C19orf73, TNFRSF13B, CHADL, PARP3, CARD16, CARD18, ROBO1, PAX8, PAX6, ABCG5, LCN15,
RGPD3, WSB1, ZNF324B, NPIPA3, HBZ, PRDM13, GALR2, GPR22, GPR26, PAX5, UCN3, DRAM2, RSPO3, SLC30A2, FABP2, SFXN3, C19orf67, NUGGC, LARP4B, HSFX3, EPOP, CFAP65, CFAP298, GOLGA6L7, PLG,
GPX6, SRGN, APOBEC3H, DOK2, MYOCOS, AJM1, LOC124903372, ZNF593OS, CD8B2, H4C12, CIBAR2, CFAP276, CFAP206, VXN, CABCOCO1, FCMR, GPR37L1, F8A2, DMBX1, LRIT3, C10orf67, SPATA31G1, IZUMO4, RGS9BP, RAET1L,
KBTBD13, PCBP2, GJD2, HTR3E, FAM107A, CNTN6, WNT9B, NPIPB8, OOSP1, C7, MS4A13, CCR3, SIX2, LY6G6C, IRGM, HUS1B, UGT2B11, EMX2, NOX1, UBE3A, ANKRD63, SPATA31E1, CXCR5, HHATL, THTPA,
UBQLNL, OR56A1, KCNK3, CCDC152, TM9SF2, ZMYND15, HCLS1, PLEKHN1, SAMD7, CRIPTO, ZNF835, SLC17A1, TMEM255A, PLA2G5, ASTN2, DDI1, KCNA7, PFN4, CDH22, DAW1, OTOP3, NR5A1, DLX5, RETN, TPPP2,
CH25H, ZMYND10, ELANE, AMER2, SMCO3, VTCN1, CETP, CD8B, CD33, KCNH4, NRGN, CDCP2, CHIA, OR10G3, PSMA8, EPO, POU3F2, ADRA1B, PRSS57, KIF4B, TMC8, ACSM5, C2orf78, TRIM29, TNFSF9,
TBC1D26, ITIH2, ACKR1, ABCA4, SPAG6, LSM14B, NDUFB3, PDK1, CALCOCO2, FBXL22, ANKRD53, PSD4, PRDM7, CLEC19A, ABCC11, AGBL4, ADRA2C, SLC25A14, MRPS25, KBTBD2, SMIM3, UNC13C, SEC61G, ZNF789, SLC16A1,
MBIP, CENPE, TMED8, CDKL2, NTMT1, PRPF6, UBE3C, CETN3, NDUFAF4, CNOT6, TMEM185A, PEBP1, PARVB, RFFL, MAN2A1, NUDT4B

Decreased expression (102):
- TMEM200C (transmembrane protein 200C)
- DEPTOR (DEP domain containing MTOR interacting protein)
- PIGU (phosphatidylinositol glycan anchor biosynthesis class U)
- HS3ST2 (heparan sulfate-glucosamine 3-sulfotransferase 2)
- DNM1L (dynamin 1L)
- WDR81 (WD repeat domain 81)
- ATG9B (autophagy related 9B)
- LDAH (lipid droplet associated hydrolase)
- MT1E (metallothionein 1E)
- ABCD1 (ATP binding cassette subfamily D member 1)
- EFEMP2 (EGF-like fibulin extracellular matrix protein 2)
- LTBR (lymphotoxin beta receptor)
- TRIM72 (tripartite motif containing 72)
- SLC43A2 (solute carrier family 43 member 2)
- DACH2 (dachshund family transcription factor 2)
- TTC29 (tetratricopeptide repeat domain 29)
- NBPF26 (NBPF member 26)
- SLC45A4 (solute carrier family 45 member 4)
- FAM13C (family with sequence similarity 13 member C)
- COL9A2 (collagen type IX alpha 2 chain)
- RGP1 (RGP1 partner of RAB6A GEF complex)
- ILDR1 (immunoglobulin like domain containing receptor 1)
- H4C6 (H4 clustered histone 6)
- HJV (hemojuvelin BMP co-receptor)
- MASP2 (MBL associated serine protease 2)
- SPSB1 (splA/ryanodine receptor domain and SOCS box containing 1)
- TUBA1B (tubulin alpha 1b)
- TYRO3 (TYRO3 protein tyrosine kinase)
- AHNAK (AHNAK nucleoprotein)
- COG6 (component of oligomeric golgi complex 6)
- IRF2-DT (IRF2 divergent transcript)
- KCNJ2 (potassium inwardly rectifying channel subfamily J member 2)
- GDNF (glial cell derived neurotrophic factor)
- FNDC7 (fibronectin type III domain containing 7)
- ACSL5 (acyl-CoA synthetase long chain family member 5)
- LOC112694756 (uncharaterized LOC112694756)
- FLI1 (Fli-1 proto-oncogene, ETS transcription factor)
- DUSP10 (dual specificity phosphatase 10)
- AZGP1 (alpha-2-glycoprotein 1, zinc-binding)
- TIMD4 (T cell immunoglobulin and mucin domain containing 4)
- GATA1 (GATA binding protein 1)
- LEF1 (lymphoid enhancer binding factor 1)
- ADGRG1 (adhesion G protein-coupled receptor G1)
- RAI2 (retinoic acid induced 2)
- COG7 (component of oligomeric golgi complex 7)
- HAO2 (hydroxyacid oxidase 2)
- HES4 (hes family bHLH transcription factor 4)
- OSGIN1 (oxidative stress induced growth inhibitor 1)
- ZNF681 (zinc finger protein 681)
- SERPINB4 (serpin family B member 4)
- PIK3C2G (phosphatidylinositol-4-phosphate 3-kinase catalytic subunit type 2 gamma)
- ECM1 (extracellular matrix protein 1)
- IL12A (interleukin 12A)
- PCDHGB1 (protocadherin gamma subfamily B, 1)
- RIN1 (Ras and Rab interactor 1)
- TSLP (thymic stromal lymphopoietin)
- FAM222A (family with sequence similarity 222 member A)
- F2RL2 (coagulation factor II thrombin receptor like 2)
- ABTB1 (ankyrin repeat and BTB domain containing 1)
- SSC5D (scavenger receptor cysteine rich family member with 5 domains)
- GBX1 (gastrulation brain homeobox 1)
- RTN4RL1 (reticulon 4 receptor like 1)
- GYS2 (glycogen synthase 2)
- MEIOB (meiosis specific with OB-fold)
- GPR179 (G protein-coupled receptor 179)
- KCNH3 (potassium voltage-gated channel subfamily H member 3)
- LY6G5C (lymphocyte antigen 6 family member G5C)
- TPH1 (tryptophan hydroxylase 1)
- CNDP1 (carnosine dipeptidase 1)
- PLK3 (polo like kinase 3)
- GNAT2 (G protein subunit alpha transducin 2)
- MCPH1 (microcephalin 1)
- NDEL1 (nudE neurodevelopment protein 1 like 1)
- USP6 (ubiquitin specific peptidase 6)
- GYPE (glycophorin E (MNS blood group))
- JARID2 (jumonji and AT-rich interaction domain containing 2)
- H3C14 (H3 clustered histone 14)
- SLC5A5 (solute carrier family 5 member 5)
- CCR5AS (CCR5 antisense RNA)
- DAB2IP (DAB2 interacting protein)
- RFC4 (replication factor C subunit 4)
- EBF1 (EBF transcription factor 1)
- ACVR1C (activin A receptor type 1C)
- RND1 (Rho family GTPase 1)
- ATF6B (activating transcription factor 6 beta)
- NAV1 (neuron navigator 1)
- ZC3HAV1 (zinc finger CCCH-type containing, antiviral 1)
- PRKG2 (protein kinase cGMP-dependent 2)
- SLC5A10 (solute carrier family 5 member 10)
- ZSWIM1 (zinc finger SWIM-type containing 1)
- C19orf84 (chromosome 19 open reading frame 84)
- EVC (EvC ciliary complex subunit 1)
- CALHM2 (calcium homeostasis modulator family member 2)
- RAB32 (RAB32, member RAS oncogene family)
- ZFP2 (ZFP2 zinc finger protein)
- KNTC1 (kinetochore associated 1)
- TMEM267 (transmembrane protein 267)
- DNAJC12 (DnaJ heat shock protein family (Hsp40) member C12)
- NAA35 (N-alpha-acetyltransferase 35, NatC auxiliary subunit)
- ZNF174 (zinc finger protein 174)
- LYSMD1 (LysM domain containing 1)
- ABHD12B (abhydrolase domain containing 12B)
